Organism: Homo sapiens
Source: Enrichr library LINCS L1000 Chem Pert
Set type: genes differentially expressed after treatment with a drug or compound
Resource: https://clue.io/

Up-regulated or higher (123):
- ABCC6 (ATP binding cassette subfamily C member 6)
- ACO2 (aconitase 2)
- ACSBG1 (acyl-CoA synthetase bubblegum family member 1)
- ADH5 (alcohol dehydrogenase 5 (class III), chi polypeptide)
- AGL (amylo-alpha-1,6-glucosidase and 4-alpha-glucanotransferase)
- AGO2 (argonaute RISC catalytic component 2)
- AKT1 (AKT serine/threonine kinase 1)
- ALOX15 (arachidonate 15-lipoxygenase)
- AMPD3 (adenosine monophosphate deaminase 3)
- AMT (aminomethyltransferase)
- AMZ2 (archaelysin family metallopeptidase 2)
- APEH (acylaminoacyl-peptide hydrolase)
- APOO (apolipoprotein O)
- AQP1 (aquaporin 1 (Colton blood group))
- ARHGAP19 (Rho GTPase activating protein 19)
- ARHGAP22 (Rho GTPase activating protein 22)
- ASB4 (ankyrin repeat and SOCS box containing 4)
- ASGR1 (asialoglycoprotein receptor 1)
- ASIC2 (acid sensing ion channel subunit 2)
- ATG10 (autophagy related 10)
- ATP2C1 (ATPase secretory pathway Ca2+ transporting 1)
- ATXN3L (ataxin 3 like)
- AURKA (aurora kinase A)
- BCLAF1 (BCL2 associated transcription factor 1)
- BCR (BCR activator of RhoGEF and GTPase)
- BDH2 (3-hydroxybutyrate dehydrogenase 2)
- BSPRY (B-box and SPRY domain containing)
- C11orf71 (chromosome 11 open reading frame 71)
- C6orf47 (chromosome 6 open reading frame 47)
- CAPN10 (calpain 10)
- CARMIL1 (capping protein regulator and myosin 1 linker 1)
- CATSPERG (catsper channel auxiliary subunit gamma)
- CAV1 (caveolin 1)
- CCDC144A (coiled-coil domain containing 144A)
- CCDC15 (coiled-coil domain containing 15)
- CCDC59 (coiled-coil domain containing 59)
- CCND1 (cyclin D1)
- CCR9 (C-C motif chemokine receptor 9)
- CD84 (CD84 molecule)
- CDC42EP1 (CDC42 effector protein 1)
- CDKN2D (cyclin dependent kinase inhibitor 2D)
- CENPC (centromere protein C)
- CEP72 (centrosomal protein 72)
- CEP85 (centrosomal protein 85)
- CGREF1 (cell growth regulator with EF-hand domain 1)
- CNOT8 (CCR4-NOT transcription complex subunit 8)
- CNTN1 (contactin 1)
- CORO1A (coronin 1A)
- CPT1A (carnitine palmitoyltransferase 1A)
- CRBN (cereblon)
- CREB1 (cAMP responsive element binding protein 1)
- CREBBP (CREB binding lysine acetyltransferase)
- DENND2D (DENN domain containing 2D)
- DENR (density regulated re-initiation and release factor)
- DICER1 (dicer 1, ribonuclease III)
- DST (dystonin)
- DYRK2 (dual specificity tyrosine phosphorylation regulated kinase 2)
- EDA (ectodysplasin A)
- EDEM3 (ER degradation enhancing alpha-mannosidase like protein 3)
- EEF1A2 (eukaryotic translation elongation factor 1 alpha 2)
- EML3 (EMAP like 3)
- EPHA3 (EPH receptor A3)
- EPHB3 (EPH receptor B3)
- ESR1 (estrogen receptor 1)
- FADS1 (fatty acid desaturase 1)
- FAIM (Fas apoptotic inhibitory molecule)
- FBXL12 (F-box and leucine rich repeat protein 12)
- FOSL1 (FOS like 1, AP-1 transcription factor subunit)
- GLP2R (glucagon like peptide 2 receptor)
- GOLGB1 (golgin B1)
- H4C4 (H4 clustered histone 4)
- HAGH (hydroxyacylglutathione hydrolase)
- HCG4B (HLA complex group 4B)
- HELLS (helicase, lymphoid specific)
- HEMK1 (HemK methyltransferase 1, mitochondrial release factors N(5)-glutamine)
- HLF (HLF transcription factor, PAR bZIP family member)
- HSP90B1 (heat shock protein 90 beta family member 1)
- HSPH1 (heat shock protein family H (Hsp110) member 1)
- ILK (integrin linked kinase)
- ITGB3 (integrin subunit beta 3)
- JAK3 (Janus kinase 3)
- KCNJ12 (potassium inwardly rectifying channel subfamily J member 12)
- KCNJ3 (potassium inwardly rectifying channel subfamily J member 3)
- KRT12 (keratin 12)
- KRT13 (keratin 13)
- LGI1 (leucine rich glioma inactivated 1)
- LRRC15 (leucine rich repeat containing 15)
- MAP4K4 (mitogen-activated protein kinase kinase kinase kinase 4)
- MBNL1 (muscleblind like splicing regulator 1)
- MELK (maternal embryonic leucine zipper kinase)
- MOG (myelin oligodendrocyte glycoprotein)
- MRPL11 (mitochondrial ribosomal protein L11)
- MYCBP (MYC binding protein)
- NOP14-AS1 (NOP14 antisense RNA 1)
- NOTCH1 (notch receptor 1)
- NUP93 (nucleoporin 93)
- NUSAP1 (nucleolar and spindle associated protein 1)
- P2RY13 (purinergic receptor P2Y13)
- PHGDH (phosphoglycerate dehydrogenase)
- PLS1 (plastin 1)
- PMM2 (phosphomannomutase 2)
- POLD4 (DNA polymerase delta 4, accessory subunit)
- PPP2R5A (protein phosphatase 2 regulatory subunit B'alpha)
- PRCP (prolylcarboxypeptidase)
- PTK2B (protein tyrosine kinase 2 beta)
- PTMA (prothymosin alpha)
- PXMP2 (peroxisomal membrane protein 2)
- RNF167 (ring finger protein 167)
- RNF34 (ring finger protein 34)
- SH3BP5 (SH3 domain binding protein 5)
- SLC5A6 (solute carrier family 5 member 6)
- SMNDC1 (survival motor neuron domain containing 1)
- STAMBP (STAM binding protein)
- STEAP1B (STEAP family member 1B)
- STIMATE (STIM activating enhancer)
- SYNGR3 (synaptogyrin 3)
- TCERG1 (transcription elongation regulator 1)
- TCP10L3 (t-complex 10 like 3 (pseudogene))
- TUBB6 (tubulin beta 6 class V)
- UTP14A (UTP14A small subunit processome component)
- VIPAS39 (VPS33B interacting protein, apical-basolateral polarity regulator, spe-39 homolog)
- YJU2 (YJU2 splicing factor homolog)
- ZNF586 (zinc finger protein 586)

Down-regulated or lower (84):
ALCAM, ALOX5AP, ALPL, APBB3, ARFGEF1, ARHGAP35, ASS1, ATP9A, B3GALT4, B4GALT7, BAD, BCL6, BTD, BTN3A1, C6orf62, CALCRL, CAMLG, CAPN6, CASC3, CCDC177, CCHCR1, CCL17, CDC42BPA, CDY1, CNOT4,
COCH, COPB2, COPS7B, COPS8, COX7A2, DDR1, DDX27, DDX47, DPT, DTNB, DTX2, ESR1, EYA2, FASTKD2, FBXO11, FLT1, FMO5, FUT6, GABRP, H2AC8, HGF, HLA-DRA, HNRNPC, HNRNPL, HTR3A,
IFNW1, IKBKE, ITCH, JMJD6, KCNK5, KCNQ3, LINC01565, LPAR2, LSR, MARS1, NALF2, NR1H2, NRG1, NRP1, NSUN5, OGFOD3, PIK3R3, PIP4K2A, PRKCI, PRX, PTPRO, REEP4, RREB1, SCARB1, SPINK2,
SUV39H1, SYNRG, TMEM106C, TPM1, UBR7, USP19, WHRN, ZC2HC1C, ZNF862

Gene list: CPC006 SKMEL1 6H-BRD-K92317137-10.0
